Organism: Mus musculus
Source: Enrichr library RNAseq Automatic GEO Signatures Mouse
Set type: genes differentially expressed between conditions of a GEO RNA-seq study

Up-regulated or higher (250):
Actc1, Dse, F13a1, Ms4a6c, Arhgap18, Pira1, Cxcl12, Adgrf5, Stk38l, Vwa1, Cd44, Pnpla2, Neb, Mki67, Arhgap15, Nsg1, Gab2, Slc28a2, Cfp, Tnfsf13b, Fam13a, Lrp8, Apobec3, Arhgap31, Scn1b,
Ywhag, Man2a1, Agmo, Ifih1, Top2a, Acox1, Ccbe1, Lipe, Sfrp4, Plvap, Shisa3, Sirpa, Klf4, Gpx1, Mis18bp1, Cx3cl1, Sbno2, St8sia4, Mmp19, Thy1, Tpm4, Lbp, Myo5a, Uap1, Epha5,
Enpp2, Alpl, Cpxm2, Stat3, Ccl6, Ncf1, Sned1, Cyp2e1, Pappa, Kif20b, C1qc, Golm1, Trim25, Adgre1, Glipr2, Cp, Vav2, Ednrb, Cxcl16, Dclk1, Mustn1, Pdia4, Gria4, Peak1, Map2,
Tlr7, 6430548M08Rik, Il6ra, Bhlhe40, Nrp2, Ly6c1, Ncapg2, Pparg, Gcnt1, Anxa2, Heg1, Adamts3, Ddx60, Mndal, Phf11d, Osmr, Jam2, Ugdh, Ifi203, Dhrs9, Themis2, Ctsc, Myo1g, C4b, Ppa1,
Slco2a1, Ism1, Msr1, Sik1, Pdpn, Socs3, Ly6e, C1qb, Slc43a2, Pros1, Nid2, Fhl2, Steap3, B4galt1, Hccs, Chrdl1, Celf4, Serpina3n, Sowahc, Psd3, Frzb, Homer1, H2ac4, Eeig2, Emp1,
Fbln2, Pnp, Naip6, Neurl1b, Hoxc8, Slc9a9, Rab8b, C3ar1, Tmem176b, Cenpa, Mcub, Col8a1, Grb10, Pik3r5, Tnfrsf11b, Abcc4, Col16a1, Gda, Plec, Dpyd, Iqgap2, Ifnar2, Rftn1, Sdc3, Ptafr,
Cenpe, Rps12, Lima1, Lyz2, Prc1, Lrg1, Mgp, Tuba1a, Mmp3, Flt1, Cma1, Ammecr1, Ftl1, Nrp1, Ccl9, Mafb, Cd24a, Clec2d, Abca1, Cmah, Lum, Ap2a2, Nes, Ly6a, Tbc1d4,
Hp, Myo18b, Ckap4, Esm1, Plin2, Fmnl2, H2bc8, Pecam1, Ccn4, Ece1, Itga5, Tubb6, Zfp784, Ildr2, Septin11, Rcan1, Cd109, Mbd1, Pals2, Depdc1a, Cyp1b1, Ldha, Tlr8, Cpne8, Cybb,
Fcgr2b, Tlr13, Crlf1, Tmem106a, Gja1, Ifi205, Klf10, Xdh, Lair1, Sirpb1c, Adgrg1, Igfbp4, Ngef, Serpinb1a, Rasa3, Eps8, Fam43a, Bst1, Ccl21d, Nfatc2, Wdfy4, Vcan, Arhgap42, Tmed5, Sgpl1,
Fgd2, Il17ra, Hspa5, Aspm, Ect2, Xpnpep1, Smc2, Mamdc2, Itgam, Cyyr1, Fxyd6, Oas2, Raph1, Nr4a3, Arhgap11a, Tubb2a, Ptpn6, C1qa, Lgals3bp, Il33, B4galt5, Dab2, Elmo1, Mrc1, Cfb

Down-regulated or lower (250):
Txlnb, Pcnx1, Syt15, Ptgis, Niban1, Kank4, Osbpl3, Epha1, Gm7694, Maml2, Rfx2, Mob2, Sema3f, Neo1, Ccdc42, Fgfr2, Rcan2, Dennd2b, Itpr1, Slc38a1, Wfdc1, Sorl1, Lrrfip1, Tm4sf1, Glcci1,
Zfp809, Tln1, Chd6, Npnt, Hmgcs2, Hspa2, Akr1c14, Rasgrp2, Fryl, Notch3, Smarcd3, Map3k7cl, Plcb4, Rasl12, Stom, Bmpr1b, Fry, Sgcd, Actn1, 2310022B05Rik, Slc24a3, Gprasp2, Slc38a11, Eml2, Cav3,
Pdgfd, Ppp1r12b, Dst, Fbxo40, Gm5526, Msrb3, Sacs, Ppp1r12c, Nos1ap, St3gal5, Rnd3, Ccdc3, Cped1, Slc16a7, Lpp, Chmp4c, Enah, Nkx6-1, Btc, Scn2a, Lims2, Fzd8, Optc, Zyx, Gucy1b1,
Scube3, Tagln, Yap1, Mark1, Tnni3k, Wtip, Emc8, Ppef1, Entpd1, Gpc4, Cdh3, Hyal1, Galnt16, Strbp, Sh3bp4, Fbxl22, Rmnd1, Tceal6, Pkdcc, Klhl30, Crtc3, Tpm1, Ccdc141, Myl6, Myh10,
Trim36, Adgrl2, Kcnab1, Marveld1, Ntf3, Kcnmb1, Syde2, Smtn, Kcnd3, Aoc3, Cav1, Adam33, Myl9, Styxl2, Prkaa2, Stbd1, Flna, Myo9b, Rasal2, Ypel2, Ttc28, Endod1, Sh3rf2, Specc1, Ank2,
Gucy1a1, Mtus2, Csrp1, Dusp3, Dsp, Atp6v1a, Sntb1, Mylk4, Anxa11, Gpsm2, Slc4a3, Slc20a2, Cnn3, Ptpn21, Asap2, Zfp644, Tmem38b, Sorbs2, Gne, Ncoa3, Crim1, Dstn, Abca5, Tbx18, Irs2,
Mmp17, Efnb2, Ramp1, Fstl3, Tspan9, Lancl3, Fat1, Cavin1, Adamts8, Pkp4, Htr1b, Myrf, Nexn, Mybpc2, Coro1c, Limch1, Mertk, Spats2l, Unc5d, Pcdh7, B3galt1, Zfp810, Tinagl1, Tub, Ccdc9b,
Sync, Pfkm, Wscd2, Ak3, Fbxo30, Mllt3, Lmntd1, Pbxip1, Myh11, Arhgef7, Vasn, Sema3a, Cpe, Slmap, Pdlim1, Cdkl5, Arhgef9, Gm6088, Itga3, Fat4, Unc5c, Fhl1, Mtss1, Fhip1a, Phf2,
Anln, Arid5b, Aknad1, Igsf9b, 2900026A02Rik, Lmcd1, Mgat4a, Kif13a, Tspan2, Itga7, Rarres2, Myom1, Kctd10, Tet1, Acta2, Tmem252, Fam13c, Stum, Parm1, Ntrk3, Dtna, Ptprz1, Pawr, Ppp1r14a, Cds2,
Pamr1, Popdc2, Zfp568, Lyst, Cbr2, Vcl, Bcar3, Mef2c, Pls3, Tpm2, Erbb4, Myocd, Rock1, Gpr17, Actn4, Creb3l2, Ext1, Thsd4, Dmd, Zc2hc1a, Itga8, Adra1d, Ptprd, Plxna4, Npr1

Gene set: Yap Taz Vascular Smooth GSE146317 1
Study: GSE146317
